# MT-ND3

Organism: Homo sapiens
Source: CM4AI KOLF21J CRISPRi Gene Perturbation Atlas, Harmonizome

Up-regulated genes (246):
MAP4K4 CAMK2A BHLHE40 SLC36A3 ADGRE1 PI16 NIPAL4 GARIN1A SERPINB2 KCNK18 ALPK1 CCDC170 TMC4 PHGR1 PSCA BRD3OS BAZ2B ZNF48 CRYBB1 SSB CRH MYLK2 FPR3 ERVFRD-1 INSRR
PRRX1 DERPC ARHGAP40 B3GALT2 IFNE TYRP1 ITGAM FRMPD1 GATA6 ALDH3B1 CHAT DNAH12 ACP7 TUBB1 REEP6 CD180 C10orf105 CD1D SMARCD2 CDRT15 SLC9A4 SLC10A4 IFNAR2 API5 SURF6
OXT MAGED4 DUSP26 CBX2 PSMB6 GALNT15 FOXD1 HTR4 SLC22A24 CCDC40 GRAPL PNMA5 F2RL2 VAV1 UPK3B GIMAP4 EPB41L5 KLF1 ADTRP OC90 NPIPB9 HLA-G RAB8B GYPB CXCL5
APOC2 LDHC SPINT4 SYT15 TNFSF10 VPS8 BOK TRPC4 CATIP CD34 PRSS3 SLC6A8 BPIFC TRPV5 NEUROD2 TRIM50 DPPA3 QNG1 RBMXL2 CCDC42 CNTNAP4 TPBG LRRN2 SLC2A2 HPGDS
AKNAD1 SPATA3 TTC9B CABP7 OTOR B3GNT9 TTLL8 PDCD1LG2 ATP6V1D PIK3R2 SLC10A5 NACC1 APOD CNTN6 ATP5MF HHIPL2 DKK1 MBOAT4 ADGRA1 FGL1 ANKS4B OPRL1 PAX9 EMP1 TBX3
PTTG1 GPR55 PRKAR2B HNF4A AQP4 LGALS14 SIX2 MYBPHL OPA3 FZR1 TBC1D15 EIF3M SHISA8 IL37 HNRNPA3 MRPL9 KLHL1 RASA4 PSORS1C1 C1orf105 IGFL4 SULT6B1 PLA2G12B EGFL6 SLC17A2
MYF6 ETV2 WASHC4 ITPKA TMA7B BFSP2 FMO2 LAMTOR1 KCNF1 NCR3 PTGIR DQX1 RTCB LGALS2 LMX1A ZNF300 RHCE HSPA1L PCDHA10 GMFB CEP120 DCTN4 DDX4 CEMP1 PCDHB11
OSTN FAM240C SLC22A25 CSAG3 SMIM17 SDR39U1 ANO3 ITIH4 CYRIB RASA4B UBE2D3 MYBPC3 GOLGA8K FADS6 RS1 APOB UMODL1 TCEA3 SIX3 ACO2 GCNT3 CPLX4 LPAR1 STAB1 CIITA
NMUR2 ASXL3 KLK6 PCP4L1 TRIM15 ICAM2 CCR6 IBTK ARHGAP36 USP26 TIMM17A DNAH14 SPEGNB ZNF98 TCF19 KLK2 DUS2 ABCA8 SLC2A5 EMX2 PAX8 ZYX SDS OAS1 LRTM3
PHACTR3 KASH5 PIH1D1 STPG3 MYO1G KIF19 C9orf50 PHOX2A TAF7L VMO1 CDH17 WDR87 BTBD16 TRIOBP ZDHHC16 CORO2B SPATA46 GPR75 ALAS2 PROC TDRD10
